Aceclofenac-1 mg/kg in Corn Oil-Rat-Kidney-0.25d
Rattus norvegicus, Enrichr library DrugMatrix

Set type: genes differentially expressed in rat or human cells and tissues after a compound
Resource: https://ntp.niehs.nih.gov/drugmatrix/

Up-regulated or higher (377):
Abcb10, Abcb6, Acaa1b, Acadl, Acads, Acox1, Acsl4, Acsm2, Acss2, Acta2, Acy1, Adi1, Adora3, Agpat1, Agxt2, Akr1b1, Akr7a3, Akt1, Alad, Anapc2, Anxa1, Anxa5, Ap2m1, Apoe, Arap1,
Arf5, Aspg, Atg2b, Atp5mc1, Atp5mc2, Atp5mc3, Atp5mf, Atp6v0b, Atp6v1h, B4galt7, Bcap31, Bckdhb, Bcl2l13, Bex3, Bola1, Bri3, Bsg, C18h18orf32, C1qa, C1qc, C5h1orf210, Calm3, Camk2n1, Ccdc47, Ccl6,
Ccng1, Cd63, Cd74, Cdhr5, Cdk1, Cela1, Ces1e, Cfl1, Chchd4, Cib1, Clcnka, Clk3, Cltrn, Coa5, Col18a1, Col4a1, Copa, Copb2, Cops4, Cops6, Cops9, Cotl1, Cox14, Cox19, Cox5a,
Cox7b, Crat, Cryab, Crym, Ctbp1, Ctdsp1, Ctnnbl1, Ctss, Cubn, Cuta, Cwc27, Cx3cl1, Cyb5a, Cyp2e1, Dcxr, Defb1, Degs1, Dio1, Dnmt1, Dnpep, Dohh, Dpm2, Dsp, Dus1l, Dusp11,
Dusp3, Dynll1, Echdc1, Eef2, Eif3g, Eif4a1, Eif5b-ps1, Eln, Emc10, Emc3, Enpep, Entpd4, Ephx2, Erp29, Ethe1, Etnk1, Exosc4, Ezr, Fahd2a, Fam107b, Fam20c, Fbl, Fbln5, Fbp1, Fbxw11,
Fbxw5, Fcgr3a, Fgf9, Fmc1, Fmo1, Fn3k, Fth1, Furin, Fxyd2, Gadd45a, Gal, Galnt11, Gc, Gda, Ggh, Glb1, Glce, Glmp, Gnb1, Gng13, Gnmt, Gpx3, Grhpr, Grn, Grpel1,
Gsta2, Gstm1, Gsta3, Gstp1, Gstt3, Guk1, Haao, Hadh, Hadhb, Hand1, Hcfc1r1, Herpud1, Hipk1, Hmga2, Hmgn1, Hp1bp3, Hpn, Hprt1, Hsd11b2, Hspe1, Iah1, Ifngr1, Igfbp5, Igsf11, Inmt, Isyna1,
Itpa, Kdelr1, Khk, Pnp, Kmt2b, Lamp1, Lamtor1, Lamtor2, Ldha, Ldhal1, LOC103690178, LOC302085, LOC685548, Lrp2, Lrpap1, Lrpprc, Ltap1, Map4k3, Mepce, Mfn2, Mgat4b, Mgst1, Micos10, Mif, Mpc1,
Mpst, Mrfap1, Mrpl16, Mrpl32, Mrps7, Msrb1, Mtarc2, Myh9, Nat8f3, Ndrg1, Ndufa10l1, Ndufa3, Ndufa5, Ndufb10, Ndufb5, Nedd4, Nedd8, Nherf1, Nit2, Nnt, Nop53, Npm1, Nubp1, Numa1, Odc1,
Ola1, Osbpl9, Osgin1, Ostf1, Pah, Pbld1, Pgrmc1, Phb2, Plac8, Plec, Pnrc1, Polr2f, Ppfia4, Ppfibp1, Ppp1cc, Ppp1r1b, Prdx1, Prdx2, Prodh2, Psma4, Psmb3, Psmb7, Psmd12, Psmd3, Psmd4,
Psph, Rab11a, Rab17, Rab3ip, Rack1, Rap1gap, Rarres2, Rbm8a, Rbpms, Rbpms2, RGD1561181, RGD1565889, Rhcg, Rin2, Rnasek, Rnaset2, Rnf19a, Rnf5, Rnpep, Rpl10, Rpl10a, Rpl12, Rpl21, Rpl32, Rpl39,
Rps10, Rps11, Rps15, Rps19, RT1-Da, Rtl8a, S100a4, Sae1, Samm50, Sap130, Sat2, Sccpdh, Scn4a, Scnm1, Scoc, Sctr, Sec22a, Selenop, Sephs1, Septin4, Serping1, Setd3, Sgta, Shisa5, Slc22a1,
Slc22a12, Slc22a18, Slc22a2, Slc25a3, Slc25a33, Slc29a3, Slc31a2, Slc37a4, Slc3a2, Slc48a1, Slc4a2, Slc6a8, Smad5, Smarca4, Smco4, Smim7, Smpd1, Snn, Sod1, Sparc, Spns1, Sptbn1, Src, Ssna1, Sult1c2a,
Taf13, Taldo1, Tarbp2, Tars1, Tatdn2, Tbca, Tbce, Tff3, Thnsl2, Timm13, Timm8a1, Tln1, Tmed9, Tmem14c, Tmem150a, Tmem176a, Tmem223, Tmem50a, Tmem50b, Tmem51, Tmlhe, Tns1, Tollip, Tprg1l, Tpt1,
Trak1, Tram1, Trappc2l, Trim35, Tst, Txn1, Txndc12, Tyrobp, Ube2b, Unc45a, Upb1, Uqcrc2, Vim, Vkorc1, Vps13b, Vps25, Vps29, Wbp1l, Wbp2, Xpo7, Xylb, Ypel3, Ywhah, Zfc3h1, Zfp36l2,
Zfp469

Down-regulated or lower (223):
Aadat, Abi1, Acaa2, Adss2, Akr1a1, Aldh6a1, Amfr, Ankrd13c, Anpep, Apoo, Arl6ip5, Arl8b, Asic3, Atp1b1, Atp5f1a, Atp5f1c, Atp5pb, Atp6ap2, Atp6v0e2, Atp6v1a, Baat, Bach1, Bkgd, Bola3, Btf3,
Bzw1, C10h5orf15, C7h8orf82, Calb1, Camk1, Cbr4, Cdc42, Cdc50a, Cdo1, Ces1c, Chd1l, Chmp5, Chpt1, Churc1, Ciao2b, Cisd1, Clp1, Clpx, Clta, Cltc, Cnot10, Col6a3, Comt, Coprs, Cryz,
Cstb, Cth, Ctsd, Cul3, Cxcl12, Cycs, Ddc, Ddx27, Ddx6, Dnaja2, Dpys, Dram2, Dusp7, Echdc2, Echs1, Eif2s2, Elovl1, Esd, Ewsr1, Fcf1, Fmo3, Fndc3b, Fyttd1, G3bp2, Gabarap,
Galm, Gclc, Gdi2, Gfm1, Ghdc, Gk, Glod5, Glul, Glyatl2, Hao2, Hdip1, HIAT1, Hibadh, Hmgb1, Hnrnpk, Hpgd, Hsd17b10, Hspa5, Id2, Itgb1, Itprid2, Ivns1abp, Kgd4, Kifc1, Klf9,
Klk1b3, Kmt2c, Kmt5a, Krcc1, L3hypdh, Lamp2, Lias, LOC690109, Lypla1, Lyplal1, Mast3, Mat2b, Mgat3, Mrps35, Mrps5, Msl2, Ndufs2, Ndufs6, Nek6, Nme2, Nrep, Osbp, P4hb, Pacc1, Palm2akap2,
Park7, Pcbp1, Pccb, Pck1, Pdia3, Pdk2, Pecr, Pfdn5, Pgcka1, Pgk1, Pip4k2c, Plekhb2, Plpbp, Plpp3, Podxl, Pola2, Popdc2, Ppp1cb, Ppp1r36, Ppp2cb, Prph, Psma2, Psmb4, Pts, Pxmp2,
Pxmp4, Pyroxd2, Qki, Rab5if, Ran, Rbbp6, Rida, Rmnd5a, Rpl23, Rpl35a, Rpl6, Rps17, Rps20, Rps6, Rps8, S100a16, Selenoh, Serp1, Sfr1, Slc17a5, Slc25a10, Slc25a30, Slc30a9, Slc38a2, Slc4a4,
Slc7a12, Slco1a1, Slco1a8, Smndc1, Smtnl2, Snrnp27, Sorbs1, Sostdc1, Spp2, Srrm2, Srsf11, Ssr2, Stmn1, Sub1, Dst, Swi5, Syvn1, Tacr1, Tceal8, Tceal9, Thada, Timm21, Tmbim6, Tmed7, Tmem147,
Tmem183a, Tmem256, Tomm20, Tsen34, Tspan3, Ttyh3, Tubb4b, Txnip, Uba2, Ubl3, Umod, Uqcrh, Use1, Vdac2, Vdac3, Vegfa, Vps51, Ybx3, Ywhae, Zc3h15-ps3, Zeb1, Zfand6, Znrf1
